# BRD-K82024442_-666_MCF7_6.0_h_10.0_um

Organism: Homo sapiens
Source: Harmonizome dataset LINCS L1000 CMAP Signatures of Differentially Expressed Genes for Small Molecules
Set type: small molecule perturbation
Association: gene-small molecule associations by differential expression of gene following small molecule perturbation
Measurement: gene expression by L1000 assay

Increased expression (30):
- 1060P11.3
- ABCC4 (ATP binding cassette subfamily C member 4 (PEL blood group))
- ALCAM (activated leukocyte cell adhesion molecule)
- APMAP (adipocyte plasma membrane associated protein)
- AREG (amphiregulin)
- CASP2 (caspase 2)
- COL11A1 (collagen type XI alpha 1 chain)
- COL1A2 (collagen type I alpha 2 chain)
- COL3A1 (collagen type III alpha 1 chain)
- CTSO (cathepsin O)
- CYB5A (cytochrome b5 type A)
- CYFIP2 (cytoplasmic FMR1 interacting protein 2)
- DAB2 (DAB adaptor protein 2)
- DDX17 (DEAD-box helicase 17)
- DLK1 (delta like non-canonical Notch ligand 1)
- ENPP1 (ectonucleotide pyrophosphatase/phosphodiesterase 1)
- EZR (ezrin)
- GLDC (glycine decarboxylase)
- LDHB (lactate dehydrogenase B)
- MAL (mal, T cell differentiation protein (MAL blood group))
- MAP1A (microtubule associated protein 1A)
- MBP (myelin basic protein)
- NTS (neurotensin)
- PDP1 (pyruvate dehydrogenase phosphatase catalytic subunit 1)
- RBP4 (retinol binding protein 4)
- SCGB1D2 (secretoglobin family 1D member 2)
- SRGN (serglycin)
- TDO2 (tryptophan 2,3-dioxygenase)
- TXNIP (thioredoxin interacting protein)
- UCP2 (uncoupling protein 2)

Decreased expression (49):
ASPN, ATG3, CA2, CCDC86, CCNF, CD58, CST3, CXCL14, DCK, DEGS1, DNAJC15, DOCK4, DPYSL2, EFEMP1, EIF5, FABP5, FEZ1, FXYD3, GATA3, HES1, HMGCS1, HSPB8, IGHM, JPT1, KCTD12,
LMO2, MAPK6, MKNK2, PDLIM3, PLBD1, PLK2, PLN, PMP22, REG1A, REG3A, RFC2, SAMD4A, SDC1, SLC6A14, SUPV3L1, SVIL, TACC2, TLCD3A, TM4SF1, TNFSF10, TUBB6, UBR7, VPS13C, YBX3
